Organism: Homo sapiens
Source: Enrichr library LINCS L1000 Chem Pert
Set type: genes differentially expressed after treatment with a drug or compound
Resource: https://clue.io/

Up-regulated or higher (59):
- ABLIM1 (actin binding LIM protein 1)
- ACSF2 (acyl-CoA synthetase family member 2)
- ADA (adenosine deaminase)
- ADIPOR2 (adiponectin receptor 2)
- AGO2 (argonaute RISC catalytic component 2)
- AP1M2 (adaptor related protein complex 1 subunit mu 2)
- APOE (apolipoprotein E)
- ARHGAP12 (Rho GTPase activating protein 12)
- ARID5B (AT-rich interaction domain 5B)
- ARL4A (ARF like GTPase 4A)
- ASGR1 (asialoglycoprotein receptor 1)
- ATF1 (activating transcription factor 1)
- ATP6V0E1 (ATPase H+ transporting V0 subunit e1)
- ATP6V1F (ATPase H+ transporting V1 subunit F)
- ATXN10 (ataxin 10)
- CARMIL1 (capping protein regulator and myosin 1 linker 1)
- CD80 (CD80 molecule)
- CERS4 (ceramide synthase 4)
- COPS7B (COP9 signalosome subunit 7B)
- COPS8 (COP9 signalosome subunit 8)
- DHRS7 (dehydrogenase/reductase 7)
- DLEC1 (DLEC1 cilia and flagella associated protein)
- DTNA (dystrobrevin alpha)
- EIF4E (eukaryotic translation initiation factor 4E)
- ELAVL2 (ELAV like RNA binding protein 2)
- ENC1 (ectodermal-neural cortex 1)
- ERAP1 (endoplasmic reticulum aminopeptidase 1)
- FAM163A (family with sequence similarity 163 member A)
- FGF14 (fibroblast growth factor 14)
- FOXI1 (forkhead box I1)
- H2BC8 (H2B clustered histone 8)
- HAVCR1 (hepatitis A virus cellular receptor 1)
- IL16 (interleukin 16)
- IL25 (interleukin 25)
- INPP5D (inositol polyphosphate-5-phosphatase D)
- ITGB3BP (integrin subunit beta 3 binding protein)
- KAZALD1 (Kazal type serine peptidase inhibitor domain 1)
- KCND3 (potassium voltage-gated channel subfamily D member 3)
- KCNMA1 (potassium calcium-activated channel subfamily M alpha 1)
- KIF18B (kinesin family member 18B)
- LOXL1 (lysyl oxidase like 1)
- LPCAT4 (lysophosphatidylcholine acyltransferase 4)
- MTCL1 (microtubule crosslinking factor 1)
- NR0B1 (nuclear receptor subfamily 0 group B member 1)
- NR0B2 (nuclear receptor subfamily 0 group B member 2)
- NR1H2 (nuclear receptor subfamily 1 group H member 2)
- OLFML2B (olfactomedin like 2B)
- PDLIM4 (PDZ and LIM domain 4)
- PPP1R7 (protein phosphatase 1 regulatory subunit 7)
- RAB3GAP1 (RAB3 GTPase activating protein catalytic subunit 1)
- RASGRF1 (Ras protein specific guanine nucleotide releasing factor 1)
- STAT3 (signal transducer and activator of transcription 3)
- STOML2 (stomatin like 2)
- TCERG1 (transcription elongation regulator 1)
- TCTN3 (tectonic family member 3)
- TUBB6 (tubulin beta 6 class V)
- UBE2C (ubiquitin conjugating enzyme E2 C)
- UGCG (UDP-glucose ceramide glucosyltransferase)
- WASHC3 (WASH complex subunit 3)

Down-regulated or lower (46):
ATP6V0A1 CCL18 OXA1L CANX BAHD1 IKBKE CBFA2T2 NENF GCAT MTMR1 GRIN1 CDKN2D OR10J1 RPN1 IMPG1 PPP2R5D ASS1 GFI1B PSME2 CAPRIN2 AP1S1 PTPN1 TFDP1 TIMM17B LHFPL6
LARP1 ATXN7L1 CHIC2 TIMM9 DEGS1 EGFR CNIH1 MELK OXCT1 STAMBP AKR1C1 JUN STAT5B ANKRD27 PCLAF ATF7IP ITCH GPATCH3 LSR APAF1 ASB1

Gene list: CPC013 A375 6H-s1367-10.0
